Organism: Homo sapiens
Source: Harmonizome dataset Tahoe Therapeutics Tahoe 100M Perturbation Atlas
Set type: drug perturbation
Association: gene-drug perturbation associations by differential expression of gene following drug perturbation
Measurement: gene expression by RNA-seq

Increased expression (100):
GAPDH, HSP90B1, HSP90AA1, GBE1, PABPC1, LDHA, EIF4G2, KTN1, FTL, P4HA1, MYH9, PLOD2, APLP2, EEF1A1, GOLGA4, BBX, P4HB, SRRM2, KRT18, INTS6, EPCAM, HSPA9, AKAP9, EEF2, BRD2,
HSPA8, EIF1, BNIP3L, SPTAN1, HIVEP2, LOC102724023, POLR2A, HSP90AB1, TTC3, ZNF638, RIOK3, HDLBP, PCM1, RPS6, NPM1, CRIM1, PAPOLA, HNRNPA1, S100A10, HSPA5, KMT2C, CANX, TAF15, SPTBN1, RBPJ,
UBC, RPL5, ASPH, SRSF11, ITGA2, HUWE1, HSPD1, GOLGB1, LOC112694756, LMAN1, DYNC1H1, CEP350, HNRNPA2B1, C11orf58, TMF1, PRRC2C, TPI1, ENO1, CEMIP2, EPRS1, SFPQ, PARP14, SET, ANXA2, RERE,
SAMD4A, EIF5, SRRM1, WWC2, ARID4B, PDIA6, SON, AFF4, MAP3K2, EIF4G1, BTAF1, ARFGEF3, SEC24A, RACK1, PRPF40A, MKLN1, SMG1, COPB1, PPP1R15A, PFKP, NAP1L1, SUPT6H, HNRNPU, PRKDC, DSCAM

Decreased expression (100):
- PTMA (prothymosin alpha)
- TMSB10 (thymosin beta 10)
- MT2A (metallothionein 2A)
- FAT1 (FAT atypical cadherin 1)
- SCD (stearoyl-CoA desaturase)
- RPS21 (ribosomal protein S21)
- NUCKS1 (nuclear casein kinase and cyclin dependent kinase substrate 1)
- RPLP2 (ribosomal protein lateral stalk subunit P2)
- TPT1 (tumor protein, translationally-controlled 1)
- RPL31 (ribosomal protein L31)
- RPS24 (ribosomal protein S24)
- HMGB1 (high mobility group box 1)
- SMC4 (structural maintenance of chromosomes 4)
- RPL37A (ribosomal protein L37a)
- RPS23 (ribosomal protein S23)
- TPM4 (tropomyosin 4)
- RPL35A (ribosomal protein L35a)
- VIM (vimentin)
- CENPF (centromere protein F)
- RPS27A (ribosomal protein S27a)
- ISG15 (ISG15 ubiquitin like modifier)
- SERINC5 (serine incorporator 5)
- RPS14 (ribosomal protein S14)
- RPS19 (ribosomal protein S19)
- RPL11 (ribosomal protein L11)
- RPL38 (ribosomal protein L38)
- CADPS (calcium dependent secretion activator)
- RPS17 (ribosomal protein S17)
- DLG1 (discs large MAGUK scaffold protein 1)
- DIAPH3 (diaphanous related formin 3)
- MYOF (myoferlin)
- NDRG1 (N-myc downstream regulated 1)
- HOXB3 (homeobox B3)
- RPS11 (ribosomal protein S11)
- IGFBP4 (insulin like growth factor binding protein 4)
- EGR1 (early growth response 1)
- UQCRQ (ubiquinol-cytochrome c reductase complex III subunit VII)
- KPNB1 (karyopherin subunit beta 1)
- HMGA2 (high mobility group AT-hook 2)
- UQCRB (ubiquinol-cytochrome c reductase binding protein)
- RPL27A (ribosomal protein L27a)
- S100A6 (S100 calcium binding protein A6)
- RPS29 (ribosomal protein S29)
- RPS28 (ribosomal protein S28)
- UBE2E2 (ubiquitin conjugating enzyme E2 E2)
- ACTG1 (actin gamma 1)
- FDPS (farnesyl diphosphate synthase)
- MT1E (metallothionein 1E)
- CCND1 (cyclin D1)
- CTDSPL (CTD small phosphatase like)
- ENO2 (enolase 2)
- ITGB4 (integrin subunit beta 4)
- CENPE (centromere protein E)
- UQCRH (ubiquinol-cytochrome c reductase hinge protein)
- MKI67 (marker of proliferation Ki-67)
- PDE4D (phosphodiesterase 4D)
- DDX17 (DEAD-box helicase 17)
- TMEM87A (transmembrane protein 87A)
- HNRNPD (heterogeneous nuclear ribonucleoprotein D)
- RPS13 (ribosomal protein S13)
- PA2G4 (proliferation-associated 2G4)
- RRM2 (ribonucleotide reductase regulatory subunit M2)
- MSI2 (musashi RNA binding protein 2)
- POTEF (POTE ankyrin domain family member F)
- CD55 (CD55 molecule (Cromer blood group))
- IFI6 (interferon alpha inducible protein 6)
- HMGB2 (high mobility group box 2)
- PCBD2 (pterin-4 alpha-carbinolamine dehydratase 2)
- ANLN (anillin, actin binding protein)
- MORF4L1 (mortality factor 4 like 1)
- SPIDR (scaffold protein involved in DNA repair)
- RAD51B (RAD51 paralog B)
- BACE2 (beta-secretase 2)
- RPLP1 (ribosomal protein lateral stalk subunit P1)
- NSD2 (nuclear receptor binding SET domain protein 2)
- RPL9 (ribosomal protein L9)
- ADGRE5 (adhesion G protein-coupled receptor E5)
- ACACA (acetyl-CoA carboxylase alpha)
- FBXL2 (F-box and leucine rich repeat protein 2)
- GNB1 (G protein subunit beta 1)
- RNF43 (ring finger protein 43)
- TUBB (tubulin beta class I)
- SNU13 (small nuclear ribonucleoprotein 13)
- ZRANB3 (zinc finger RANBP2-type containing 3)
- EFNA5 (ephrin A5)
- ARF4 (ARF GTPase 4)
- SRPK2 (SRSF protein kinase 2)
- MORC4 (MORC family CW-type zinc finger 4)
- ERGIC1 (endoplasmic reticulum-golgi intermediate compartment 1)
- GATAD2B (GATA zinc finger domain containing 2B)
- EFHD2 (EF-hand domain family member D2)
- ACTN4 (actinin alpha 4)
- PFN1 (profilin 1)
- CUTA (cutA divalent cation tolerance homolog)
- HPCAL1 (hippocalcin like 1)
- PRAG1 (PEAK1 related, kinase-activating pseudokinase 1)
- RPL19 (ribosomal protein L19)
- TUBB4B (tubulin beta 4B class IVb)
- DMXL1 (Dmx like 1)
- ZNF33A (zinc finger protein 33A)

Gene list: LY-2584702 (tosylate salt)_HCT15
LY-2584702 (tosylate salt) perturbation in HCT15 cell line (Tahoe Therapeutics)
